Rig-I Minimal Potent Ligand GSE106229 1
Mus musculus, Enrichr library RNAseq Automatic GEO Signatures Mouse

Study: GSE106229
Set type: genes differentially expressed between conditions of a GEO RNA-seq study

Up-regulated or higher (250):
Phf11b, Rcn1, Trex1, Irf1, Abtb2, Mov10, Cct3, Ifit3, Carmil1, Hsh2d, Gm43302, Icam1, Sp140, Oas1a, Chmp4b, Sco1, Eif2ak2, Glipr2, Trim30a, Trim56, Ripk2, Serpinb9, Slfn8, Marcksl1, Tasor2,
Phf11a, Slfn5, Samd9l, Trim14, Ddx60, Slfn9, Ifi35, Lacc1, Serpina3f, Phf6, Rtp4, Clic4, Apaf1, Serpina3g, Cd69, Cd200, Slfn4, Hspa5, Naa25, Morc3, Ppa1, Tapbpl, Ifit2, Ankib1, Nmi,
Fnbp4, Ifi205, Cnn3, Ccl5, Tnfsf10, Socs1, Ifi47, Emp1, Timp1, Naa20, Vwa5a, Uaca, Klf6, Birc2, Irf7, Litaf, Mafk, Tmbim6, Nampt, Rgs1, Ifih1, BC023105, Vmn1r-ps128, Psmb9, Ifi203-ps,
Parp14, Trafd1, Ifrd1, Mx2, Tm4sf1, Adar, Gbp10, Ubd, Pgd, Ccl4, RP24-560O24.2, Stat2, Zfyve26, Phf11d, Gm5113, Zup1, Fndc3a, Vps54, Aida, Mt2, Lgals3bp, Aen, Ccl2, Rnf19b, Ifi206,
Upp1, Iigp1c, Maff, Pml, Cfb, Oas2, Tmem184b, Fcgr4, Stxbp3, Tnf, Parp10, Cd40, Rigi, Trim30c, Gbp2, Stat3, Tgtp2, H2-T23, Gbp6, Gm12185, Xaf1, Ncoa7, Ifi211, Dhx58, Bst2,
Anxa4, Il27, Tnfaip3, Il1rn, Ccrl2, Pcgf5, Adamts9, Procr, Isg20, Tmem106a, Igtp, Pnpt1, Tor1aip1, Mx1, Cxcl10, Helz2, Ifi204, Dram1, Enc1, Setdb2, Trim30d, Etnk1, Calhm6, Oas3, Zbp1,
Gm4841, Il33, Rasa4, Cited2, Rars1, Phf11c, Gm5431, Zbtb5, Gadd45g, Ppp1r15a, Wars1, Ifi213, Cd274, Trim25, Slc15a3, Oasl2, Znfx1, Herc6, Atp10a, Gm12250, Irgm2, Gbp5, Nod1, Gna13, Noc4l,
Casp4, Smg7, Sod2, Stat1, Sp110, Armcx6, Sdc4, Fanca, Wdr43, Il15ra, Bach1, Samhd1, Sgcb, Usp18, Max, Csf1, Iigp1, Gfra1, Tor3a, Nr4a3, Batf2, Ildr1, Hk3, Irgm1, Ifit3b,
Selenow, Nod2, Ifit1, Tomm70a, Spred1, Gbp7, Tent4a, Ifit1bl1, Dtx3l, Cxcl9, Gadd45b, Ddx24, Has2, Parp9, AI607873, Rnd1, Gbp4, Atad1, Mmp13, Tgtp1, Keap1, Asb13, N4bp1, Tap1, Mthfd2,
Slc2a6, Socs2, Mvp, Nlrc5, Apol10b, Atf3, Xdh, Rnf213, Tmem131, Dnaja2, Cds1, Psmb10, Trim26, Gm6548, Nol10, Tap2, 1600014C10Rik, Cgas, Mitd1, Tnfaip2, Ascc3, Rfc3, Oasl1, Cish, Mt1

Down-regulated or lower (250):
5730409E04Rik, 6430548M08Rik, Aatk, Abcg3, Abhd14b, Ackr5, Acot11, Adamts10, Adamts5, Adamtsl5, Adcy7, Add3, AI467606, Amz1, Ankmy2, Arhgap9, Arhgef18, Arrb2, Arvcf, Asb2, Atosa, Atp13a2, B3gnt8, BC028528, Bin2,
Bkgd, Bmf, Bok, Btnl9, Camk1, Camk2g, Card10, Card9, Cav2, Ccdc125, Ccdc28b, Ccdc9b, Ccpg1, Ccr2, Ccr3, Cd244a, Cd300a, Cd300c2, Cd5, Cd55, Cd7, Cdc42ep1, Ceacam1, Cep120, Cep250,
Clec4a3, Cmtm4, Cpm, Crispld1, Ctdspl, Ctns, Cx3cr1, Cxcr3, Cyb5r1, Cyp4f16, D3Ertd751e, Dab2ip, Dact3, Dbp, Dip2a, Dusp3, Dusp6, Efhd1, Efna1, Eif2ak3, Emp3, Entpd5, Eogt, Hlf, Ephx1,
Etv5, Exoc3l2, Fam171a1, Fam3a, Fcer2a, Fcrla, Fgd5, Fgfr3, Fut4, Fzd2, Gabrq, Galnt4, Gba2, Gdf10, Gdf6, Gfra2, Glis2, Gm14226, Gm2a, Gpr174, Gpsm3, Grin2c, Gtf2ird1, Gucy1a1, H1f0,
Haghl, Havcr2, Hdac5, Hdac7, Hexb, Homer3, Hpgd, Hpgds, Idh1, Iffo1, Iqce, Itgax, Jag1, Jup, Kank2, Kcna2, Elk3, Kcnj10, Kcnj16, Kctd12b, Kif21b, Kifc2, Klc4, Klhl14, Krt80,
Lair1, Lamtor4, Lbh, Lipa, Mafb, Manba, Map2k6, Marveld1, Mical1, Mmrn2, Mtss1, Mtss2, Mxd4, Mxra7, Mycl, Myo1f, Naaa, Nfam1, Nherf2, Nipal3, Nr0b2, Nr2f2, Ear2, Otulinl, Paox,
Pbx2, Pde2a, Pgap1, Phf1, Pitpnm3, Pla2g15, Plbd1, Pld4, Plekha6, Plekhg3, Plekhh3, Plin3, Plxnb1, Podnl1, Ppfia4, Ppp1r14a, Ptk7, Ptprb, Rab11fip4, Rab37, Rab7b, Rapgef3, Rarg, Rasgrp2, Rbl2,
Rflnb, Rgs14, Rgs3, Rhoq, Rims3, Rnf103, Rnf130, Rnf144a, Rnf144b, Rtn4rl1, Rxra, Scn1b, Scn4a, Sfxn3, Sgsh, Sh2d1b1, Sh3pxd2a, Shtn1, Slc12a6, Slc16a5, Slc26a11, Slc36a4, Slc40a1, Slc43a2, Lat2,
Slco2b1, Smim14, Smpd2, Smpd5, Snapc5, Sned1, Sox17, Speg, Spns2, Spns3, Srpk3, St18, Stk11ip, Stk38, Susd1, Tacc2, Tbxa2r, Tcf21, Tcim, Tgfbr3, Thsd1, Thy1, Tifab, Tle2, Tlr11,
Tlx1, Tmem141, Tmem198b, Tmem204, Tmem273, Tmem86a, Trim5, Trim7, Tspan15, Tspan32, Ttc38, Txndc15, Uap1l1, Vangl2, Vipr1, Vmac, Xcr1, Xkrx, Xylt1, Zbtb4, Zfp3, Zfp395, Zfp467, Zfp7, Zfp831
